Organism: Homo sapiens
Source: Enrichr library LINCS L1000 Chem Pert
Set type: genes differentially expressed after treatment with a drug or compound
Resource: https://clue.io/

Up-regulated or higher (12):
- CRY2 (cryptochrome circadian regulator 2)
- CAD (carbamoyl-phosphate synthetase 2, aspartate transcarbamylase, and dihydroorotase)
- BICD2 (BICD cargo adaptor 2)
- ADM (adrenomedullin)
- CACNA1G (calcium voltage-gated channel subunit alpha1 G)
- ZNF473 (zinc finger protein 473)
- RPAP1 (RNA polymerase II associated protein 1)
- HNRNPH2 (heterogeneous nuclear ribonucleoprotein H2)
- BRCA2 (BRCA2 DNA repair associated)
- CCZ1 (CCZ1 vacuolar protein trafficking and biogenesis associated)
- MYO1F (myosin IF)
- FXR1 (FMR1 autosomal homolog 1)

Down-regulated or lower (11):
ATAD2 APBB2 GOLGB1 GMNN BMP3 APBA1 DMWD NREP CD7 BSPRY LPGAT1

Gene set: CPC014 MCF7 6H-hy-10456-10.0
